gata3 21892208 mda mb 231 gof human gpl570 gds4080 (part 2 of 2)
Homo sapiens, Enrichr library TF-LOF Expression from GEO

Study: GDS4080
Set type: genes differentially expressed after knockdown, knockout, mutation or overexpression of the named gene
Resource: http://www.ncbi.nlm.nih.gov/geo/

Up-regulated or higher, continued:
STK26, SPOP, DMTN, AA894564, AA489041, BICC1, GALNT1, CMC4, ZNF502, NDUFA9, OSTC, TRIB3, ATP2B1, C6orf120, SLC38A1, GALK1, RLIG1, MCRIP1, MEF2C, AGBL5, TANC2, RIC8B, FZD1, FKBP7, SYDE1,
AP1G2, TPD52L1, NLE1, BNIP1, CDKN3, MOB1A, CEP44, ZNF182, COL1A1, CYCS, COA6, XPNPEP1, CREM, TMEM131, MAMDC2, ARHGEF18, DENND2D, KLHL4, LMTK2, SRGAP2, ARL14EP, NUCLEOLIN, RBMX, 237398_AT, AKAP5,
UBR2, MARK4, 242888_AT, BTBD7, CLCN5, PLEKHO1, FNDC3B, HABP4, LMO4, SMG6, CRACR2A, ADCK2, ST14, TMC5, WLS, MILR1, ACAD8, KDM2A, SPECC1L, LYPD6B, TRAF6, CDC5L, ABCC3, SH3GLB2, CCN2,
TLN1, JMJD1C, TRAF7, NUDT5, CDC20, CASP4, MMP12, NTAN1, TMEM214, 243808_AT, C2CD3, FIGNL1, CAMK2N1, RGS2, AMPD3, G3BP1, C1QBP, BBLN, APIP, LHX9, GSKIP, BLVRB, MYO5C, KLF2, R83296,
EIF4E3, PTPRK, DMAC1, CREB3L2, IFNLR1, DMBT1, PTPN11, ADARB1, CHCHD10, WWTR1, SOS2, TCN1, AK021441, DDX46, AI217028, UVSSA, AAK1, FAM177A1, OTUB2, KIF18B, KRT14, TLE1, BTG3, IL13RA1, ATG7,
NBAS, MRPL24, MYO5A, ARHGEF3, PPIA, NBEA, H2BW4P, PTGER4, DHX16, PHF23, TNRC6A, LOC100130360, NRIP1, NSUN5P1, PLEKHH3, RPP25, PRICKLE2, SAE1, BCAP29, LRRC20, PAK2, SYAP1, MIRLET7BHG, ARMCX5, CTDSP1,
BHLHE40, TM9SF3, ADAMTS6, IFI16, ARHGAP22, RTF1, CARINH, TAF9B, ARHGAP35, GPRASP3, NOMO3, BE645154, PRKAR2B, SPATA13, ELOVL6, MAPKAPK2, HDAC6, IFNGR2, ERLIN1, GALM, OCRL, ECHDC1, PTPN14, PAXX, FBXW4P1,
POMGNT2, TIAM1, AF130074, FAM8A1, TRERF1, PRR5L, SLC6A9, FBXW7, LOC152742, LOC100507486, AP1G1, CCN1, RUSC2, PSMC5, KMT5B, TRBC1, DARS1, AW880875, DDX17, LYAR, FASTKD3, FLNA, ADGRL1, ABHD17C, SSX2IP,
SNX4, MPP1, MEST, ASF1B, MAFF, AI432451, AREG, TBC1D2, TPM4, ALDH16A1, PRAG1, LOC730101, LUC7L2, MSANTD3, SLC4A4, PPARGC1A, SAT2, MBOAT2, FSTL1, SLC31A1, FAM220A, PSAP, CAMK1D, PIGV, AI610684,
CTC1, DHRS1, AHNAK, CDKL1, SLC22A3, 241036_AT, HOOK3, HYLS1, NOL8, SEPTIN9, HLA-DMA, MATN2, WASHC1, CCRL2, PMEPA1, DECR2, KTI12, 242553_AT, ANKRD54, RNASEH2B, HNRNPDL, GOSR2, MOXD1, LIMCH1, SLC30A4,
BG403361, LRIF1, BE467383, BG478726, PTCD2, COPS3, MMS19, CTBS, AVPI1, BG285837, AP1M1, SVIP, 235803_AT, PROSER2, CREBRF, SAMD9L, PLEK2, EMP1, CREG1, OAZ2, ASPH, GEMIN8, ARHGAP31, DDX56, CDCA8,
THUMPD3-AS1, SPRY4-IT1, PRKDC, HDAC4, TPRA1, MPZL2, SYNE3, TRIM13, ESYT2, NPHP3, KIF15, CCDC3, PCBP2, ZDHHC14, ZMYM2, CCDC88C, BHLHE41, MRPL30, MYL9, AW051952, CPPED1, NEDD4L, LSM1, OLA1, SIPA1L1,
HINT3, CENPV, AKT2, 240478_AT, TULP3, KLHL15, BMAL2, ALKBH6, RIT1, NCEH1, NUP153, AI798924, ELP1, TDP1, UBE2O, P3H2, MRPL37, AW014108, GCHFR, MICA, LATS2, CLCN7, HNRNPU, DCAF5, SLC25A36,
LINC00623, SLC35F3, SERTAD4-AS1, ZNF207, PPFIBP2, TWSG1, RNF14, ERLIN2, SLC43A3, NELFB, NECAB3, CDYL, FBXO11, DSCC1, C2orf68, PPM1A, BF939569, AW002876, SLC47A1, IFI35, SPTAN1, CUX1, DUXAP9, ECI2, LOC100506844,
LPCAT1, BEND6, SIGMAR1, CKAP2, RAD54L, FAM120A, ABTB2, GXYLT1, BRAF, FOXP2, SLC44A2, PABPC1, NEDD9, SPOCD1, PLK4, ASAP1, DMKN, FKBP1A, GM2A, AI148006, CEP57, AA740675, IL18, SOCS4, TOMM34,
POLA1, GYG1, SH3BP4, PIGH, DPYD, STX1A, ATP6V1E1, PTPRA, CALM1, SH3GLB1, RBM23, NNMT, PSG6, AA215381, AI627532, NENF, PRMT2IP, DTX3, NUDT16, NAXE, PPP1R1C, UBE2G1, HACD3, ZDHHC21, WBP2,
YEATS2, NTN4, MALSU1, BMAL1, PDGFC, AK024995, NIP7, ABRAXAS1, 240991_AT, MRPL2, CCNE1, BG469257, MRTO4, TCOF1, NPM1, TSPAN14, DKK1, BF968187, CARD11, GRSF1, PYROXD2, ABCA7, ACAA1, YBEY, PAK4,
AW450572, CBR3, PTPN21, MUL1, SEMA4D, TMEM243, AV763524, ZNF367, 243966_AT, GTF3A, MED17, RPN2, AASS, UTP23, DPP4, THAP12, IFIT5, ARHGAP29, NUDT6, MRPL38, ADGRG1, KHDRBS1, SLC23A2, ARID2, MIF4GD,
AW138886, COL4A2, UGGT2, TMEM40, IGFBP3, MAL2, CD82, OSBPL2, AW044663, DDB2, DDX5, RFXAP, SRFBP1, LIMK2, SERBP1, NDST1, SPTSSA, SCO2, OR7E14P, TTC5, CTDNEP1, FBN1, UBQLN1, MYC, UBE2Z,
WT1, PPP2R5A, FRMD3, NRAS, STRAP, TRA2B, ANXA5, MOCS2, USP54, BACE2, ATP5MC2, ATP2B4, UBASH3B, SERPINE1, FEN1, MBNL2, ADAM15, SAMD1, AV710143, SLC12A8, PTGR1, LRRC8C, RGS4, AW299775, NIPBL,
PGAP1, AK000850, ZNF365, CLNS1A, FAM241B, AKTIP, VEPH1, NPIPB15, FAM120AOS, TBCE, TWF1, STMP1, CCL26, CFL2, CBL, TACC3, RGS20, NUDT21, FABP5, GLUL, LRRC37A4P, AA521018, UPRT, AOX1, 242245_AT,
ARHGDIB, DIXDC1, PXDN, TCAIM, ZG16B, ARAP2, ARHGAP32, AJUBA, MAP7, STK36, LMAN2L, MCM2, AI690169, SAMD9, AI681888, MRPS16, GPANK1, FOXQ1, ARHGAP5, ORAI3, IKBIP, GGH, LSG1, GASK1B, ECM1,
ECE2, CLSPN, DPY19L3, GLUD1, GLA, RIPK4, DIS3L, CRISPLD2, IKBKB, ZNF526, TSLIG2, UBL3, STXBP5, RIOK1, BC015159, PDLIM7, LAPTM4B, ZNF706, CEP250, MKRN2, AKR1C3, CCN3, MAP4, CHST15, VCL,
ABHD5, BAG1, LCLAT1, FOXO1, NUP43, SLC25A46, RBM41, MGST1, NEK7, TFEB, MFSD1, RBP7, SMAP1, COQ8A, LYRM1, CHPF, LOC401397, GAB1, SCAMP4, PHLDB2, CWF19L2, PRND, N79601, COPZ2, CAMK4,
SATB1, CYB5R1, GTF3C6, SMC3, ZNF253, TOB2, 229206_AT, ZBTB44, GAL, SLC38A10, TIMM50, HRH1, VPS28, CHRNB1, THBS1, CREB3, NRG1, DYNLRB1, SMAGP, GSTM2, AW450675, RGMB, SMKR1, SELENOI, TDG,
DOCK11, BF109910, LOC100506162, MEGF9, HDDC2, CDC6, SERF1B, NOL10, PRKCH, TUFT1, RHOB, CD46, NHSL3, MAP3K8, RTL8C, CDC14B, UNG, HPS1, OGFOD1, TNFRSF11A, DHRS7B, G6PC3, MICALL1, SCARA3, RELA,
DENND1B, PHF11, TOMM40L, MED11, REXO2, PTPRE, INSIG1, ATP6V1D, TRIM24, RNH1, SF3A3, BE962709, NSMF, SRGN, NUAK1, ING1, COX6B1, ANXA11, MESP1, SLC29A3, PPP2R3A, IHH, COX4I1, MYOF, 222275_AT,
PFKFB3, 228620_AT, PRKCSH, NDFIP2, SLC25A20, CXADR, DBF4, GPR161, HSPB8, ATP1A1, HIPK3, BF114768, FAM135A, 242890_AT, PRKACB, GOPC, EFNA1, TMPO-AS1, TSPAN3, NFIA, FAM171B, CHMP4B, LIMS2, AA748520, TXNRD2,
PM20D2, HNRNPA0, STAG3L4, CC2D2B, RNASEH2C, SAMD12, CYP1B1, AI338705, GCA, PAG1, LOC727820, ZFAND6, PTOV1, RECK, POLE2, GTPBP10, LOC254128, RAP2B, PSG2, ZNF622, TRIM38, FBXW2, TMEM254, FERMT1, CDK13,
SENP7, PFKFB2, CALB2, SCRN2, 78047_S_AT, LOX, BIRC3, GMCL1, H40696, TNRC6B, TNFRSF1A, PORCN, ATP6V0D1, SSTR2, FAM184B, PCMT1, SCAF4, SNX10, TMEM216, BE222109, RPS24, PPP3CA-DT, STOM, DNER, ACSL3,
AA825721, PLBD1, EFR3B, TCEA1, BE503981, MCTS1, TRNP1, 236109_AT, NCOA3, GOT1, AW207738, ETHE1, ANKS6, REPS2, CCDC142, SUCO, SOCS5, LPAR1, EXT1, ZNHIT2, C15orf61, ATG16L1, QSER1, AGR2, TYW1,
IRF2BP2, EPB41L5, 236524_AT, 239600_AT, SGCB, SLC25A44, ENPP4, MOCOS, COQ10B, MYH10, PITX2, FADD, AL353949, TRAM2-AS1, PLEKHA3, RDM1, WDR36, CDC25C, ZBTB4, MECOM, RBM8A, NRP2, AI598222, PRPF38A, SULT1A1,
KIAA0319L, SLC5A3, KIF3C, SAR1A, MED1, OLFML3, E2F7, MTUS1, PTN, AA777639, FNBP1, RNF182, ELP6, LOC284757, ITGB1BP1, SLC12A9, CLGN, DYRK2, C19orf33, GPATCH2, UROS, PLD1, AI241501, NCAPD2, NCOA5,
ITGAV, SDF2, AI078180, FOXN2, DUSP2, TMEM184A, AK021804, DPY30, HEMK2, ADPGK, SLC29A1, RGS19, UBE2L6, FMNL2, OPN3, 231061_AT, PTPN2, HDAC1, AA864758, SERTAD2, BE856688, ALS2CL, NR2F2, NR2F6, BTN2A1,
IDNK, GRB10, NXPE3, AI139990, MAP1S, PDLIM1, IGF2R, TIMP3, CST3, LOC100127972, MAP3K7CL, PARP1, HPRT1, AP3B1, MTX2, MAGEF1, TMEM171, AP1S2, R3HCC1L, MLXIP, TMSB15B, WWC3, LOC100507005, ANKHD1-EIF4EBP3, PPME1,
NOG, HERC6, TRIM8, TTC39C, YTHDC2, PPP2CA, SLC39A4, LANCL2, DSTYK, CMPK1, NAIP, BSG, WNT5B, XRN1, RIPK2, ACTR2, MARCHF3, AS3MT, CDC42SE2, FYN, PHAF1, BCCIP, DNAJC15, AGO1, GFPT2,
AW954199, ZNF664, FADS2, PITPNM3, ABCD4, EDNRB, BLOC1S6, STEAP2, AA809487, BF939996, ASAP1-IT1, SMC1A, ZBTB20, COCH, TARS3, IFRD1, TIAM2, BRCC3, SIK1, GABRE, HELQ, LPCAT3, PTPRR, AGAP10P, MCRIP2,
HSD17B4, CDON, MAN2A1, VEGFA, AGA, GRAMD1A, AA521504, BATF3, PYM1, GPALPP1, UACA, FZD2, LARS1, EMC3, TSC2, SCD, DNASE1L1, FOXN3, FCMR, CYSTM1, HTR1D, CORO2B, TNFAIP3, USP40, FBLIM1,
DGCR2, AW170044, AI675336, PNMA2, PRKCE, C11orf24, ISG20, BF221525, DIRAS3, KYAT1, TRIM62, ETV6, 228156_AT, EGFL8, CNOT6, TP53, AIF1L, CTPS2, EVA1C, NUP88, RAPGEF5, R3HDM2, MVP, CHURC1, MAP1B,
PLXND1, MGAT4B, PSG11, GRAMD1B, H78106, RABL2A, TINAGL1, RELCH, SP1, MYD88, AI308174, MTRR, ZBTB33, TRMT61A, ECPAS, TESK1, RSBN1L, TMEM45B, KRT8, RNF145, MICAL2, NIPSNAP1, SHC1, POLD4, AU155091,
CLPTM1L, SELENON, VAPA, CCNYL1, EPB41L4B, MAP2K2, AFAP1L1, TNC, ZGRF1, USB1, AI042373, KRT80, AP4E1, RMC1, SERPINB6, DST, ZNF282, USP48, CNTROB, N23258, BF512028, GRHL1, DNAJC6, RABEPK, LTBP3,
ROBO4, DNM1, SNX16, TXNL1, AK026764, S100A16, LAGE3, TPR, TAP1, GPSM2, CAVIN3, GLIDR, EIF2AK1, E2F8, FAT3, NECTIN2, SUN1, KIAA0232, CCDC77, LOC100131607, NHS, SERPINI1, SLC7A11, SMIM29, MRPL34,
BANF1, TMEM116, AA453791, TOB1, PNPLA8, DPH3, C6orf89, FGFR2, PEX3, ARHGAP42, SMPD1, TMEM218, TOMM5, TRAF4, ASB9, MRPS25, WTAP, MRPS35, FAM169A, BG776483, AKR1C1, NOC3L, MAPK1IP1L, ATP5MF, AW449903,
N21475, SLC5A6, LOC646762, HS3ST3B1, GSTP1, WDR75, WDR5, RNF41, 217256_X_AT, CCSER2, COX7B, NSUN5P2, SLC25A45, CEP170B, BF509371, UBTF, LITAF, MIER1, ATXN1, UQCC3, METAP1, SLFN12, NMU, TRIM59, TPD52,
ZNF22, RAP1GAP2, GNG11, LRP10, CYB5R5, ACAA2, GNPTAB, CGN, BE551047, JAK1, ITPR1, H2BC10, RASA3, TINF2, HSPG2, SLIT2, MIEF1, XPO1, ENTPD7, AGO3, AW015920, UCP2, MSH6, EWSR1, TYW5,
BF847120, ITSN1, B4GALT5, NR2F1, DBF4B, AA921841, FGD4, FAM21D, SSNA1, C1orf174, MDFIC, MICU2, CYTH2, POLDIP3, NRF1, NDUFA7, CYP2U1, ARL1, ECHDC3, ATP13A3, RBMS3, GPR155, LOC283278, PON2, CAT,
TEAD1, NOP53, LRP6, HAGH, OSBPL1A, ANTXR2, IFI30, PUS7L, GNA15, HADHA, RABEP1, BAD, VIRMA, SPCS3, MRGBP, TFDP2, IFI27, ZFYVE28, JAG2, TRIQK, GPR137C, HPS6, DPP3, OGG1, ITFG1,
ETFDH, PLRG1, EIF1AD, PDRG1, TAF3, AIMP1, WDR1, GSDME, ZNF654, MRPL50, TNPO1, EFHD2, JUND, CFLAR, RXRA, PAPSS2, BEX3, NARS1, AHNAK2, CARS1, KRT10-AS1, ZMYM6, MAP4K4, DCAF15, CD40,
SRP68, GMPS, STEAP1, H2BC12, EGFR, METTL17, WASL, IQCE, C11orf68, CDV3, CAV1, AA768884, MKNK1, CA2, CDK5RAP1, BE143535, SMYD2, BMP5, TBL2, SLC2A13, TGFBR1, ZC3H7A, FRMD5, ALDH18A1, AW512988,
LOC202181, AIP, MYBL2, DAD1, ZMAT2, DAG1, SPOUT1, PPIE, AU157716, PYGB, DESI1, NCOA1, LURAP1L, TMEM141, JRK, TCF19, CST6, CDK1, OGT, H2AX, ATL3, LIPG, VAMP8, FIS1, TLE3,
TRAPPC10, NOL4L, CHST2, AAAS, N4BP2L2, MEGF6, PPCDC, DEPDC1, GALC, FXYD5, ARL5B, BF438300, AW976631, RFT1, ZNF740, RPP25L, RNASEK, ADM, IRF2BPL, GUSBP1, PSTK, DIP2B, SLC37A2, MCUB, RMDN2,
GIT2, SEMA4F, MFN2, PGBD3, FSCN1, SGK1, ILDR2, CCAR1, ACOT4, C1orf226, NDUFC2, AI445833, PAIP2, SMARCE1, SHFL, LEPROTL1, UROD, RBM3, EIF3J, GEM, HSP90AB1, TPP2, SRPK1, KIF20A, HNMT,
NFKBIZ, EPG5, IL15, AI754928, EXOC4, HNRNPA3, ANKRD17, TOM1L1, CD320, CLK4, TMEM158, PPP4R2, AW362945, BLTP3A, CGRRF1, COL4A1, DDAH1, BC029890, MT2A, CYP26B1, SCD5, AFAP1L2, RMND1, GLG1, LRP8,
PPARGC1B, MARCHF5, PLCG2, TRIM39, ADAM1A, ADD3, APLN, DVL2, PRSS16, NADSYN1, HBEGF, MTHFD2L, ABCA5, TSPAN5, CIZ1, AW271788, SLC6A6, TMEM14C, BE893995, CANT1, ST3GAL3, IFI44, PET117, RFX1, SYMPK,
SHMT2, RCHY1, CCDC88A, SPTLC3, LOC100506718, 229952_AT, PARP11, HSD3B1, PLAT, NOM1, ABITRAM, IFT172, TMCC3, GABPB1, DSG2, PATL1, PSMG2, TPM1, ABHD6, SYNJ2, MOB2, FADS3, LMNB2, TXNDC16, AURKAIP1,
MED12, BCL2L11, CYP24A1, CACTIN, TAGLN, PLIN2, NAA60, AA629068, TPK1, PTPA, WBP11, SCP2, PROSER1, LOC153682, ERBB3, ITPRID2, PREPL, RASGRP1, 242300_AT, SERPINA1, HNRNPR, RIMS2, IFITM2, MSRA, CDKN1A,
HES4, ZHX3, SACK1A, RRM1, CCDC6, FIG4, ASCC2, APAF1, TENT5B, RAB12, DYRK4, AA630955, PTPN18, ARL2BP, B4GALT7, CS, GJB3, PCIF1, GDI1, ATG4A, MCC, TMEM71, NLK, QTMAN, FAHD1,
U53823, DPH2, AI342146, THSD4, C5orf46, SSH1, ZNF112, PRIM1, CDR2L, G0S2, ZYX, NDUFS1, AI695695, PELI1, TENT5A, SLC35A1, TTC4, RPIA, MST1R, DDX47, TGFB2, 243745_AT, FLJ35024, KLHL28, SPRY1,
MAPRE2, VASN, MLST8, SLC30A1, ELP5, PLCE1, HEXIM1, OSMR, GSTM1, ROBO1, AA688152, ABI3BP, NQO2, KLF6, TMEM135, CITED2, QKI, EDEM1, BTBD10, MBD3, STAP2, KAT6B, NOLC1, TNS4, GALNT7,
MMP1, PIGM, PACC1, ETF1, POMZP3, PDE10A, EFNB2, AK022067, GLCCI1, EAPP, TTK, PLAU, ATP8B1, RNF138, MTIF2, KIFAP3, NPAS2, PFDN6, ATP10A, DHRS3, SBF2-AS1, ALDH1A3, PSG4, AGFG1, HIC1,
ALDOA, THNSL1, AW182675, ZDHHC9, ARHGEF2, MDH1, DDX20, ZNF672, CNTRL, TMEM64, TRAM2, KRT18, RHOBTB3, DACT2, MTM1, NUP42, C21orf91, TRIM25, RHOJ, PRKD3, RFLNB, PXYLP1, CUL4B, DAB2, DDIT4,
LINC01138, BE348291, EIF2AK2, AW117383, GLIS3, RNF181, RUFY1, 220494_S_AT, PDE8A, ETNK2, MPC2, GPR108, RALGAPA2, CDS1, PIK3C3, ENOX1, TCEAL3, ATP6V0E1, AI125670, RAD51C, KCTD14, AW104978, IGFBP1, PAICS, ERVMER34-1,
DARS2, NFATC2, LOC100505562, NT5DC2, NEK6, CDK19, FERRY3, ANKRD28, 220467_AT, LPAR2, CSRP1, SMARCC2, TMEM205, CDC42EP3, ZW10, IPO5, EPDR1, SYNGR2, RGS5, CABIN1, RBBP4, SMG1, IL32, TYRP1, ELOVL1,
AFG2A, LIN7C, MTA3, RXRB, LIN9, CNOT8, FOSL2, ITGA2, PTGES, MFN1, ZSCAN16, ZNF587, PLCXD1, R16784, AW237264, NICOL1, CCDC150, LOC100507507, AI679812, RIOX2, CDK6, FBXO34, PRXL2C, DIPK2A, SMURF2,
JADE1, HNRNPA1P33, GINM1, RTKN, KRTCAP2, PDZD8, AW296451, LOC100128893, GLRX2, ANXA1, RBM22, PIP4K2A, SLC44A1, APBB1IP, SLC39A8, MOB4, KITLG, SDAD1, CCDC28A, SF3A1, PNPLA4, NEGR1, FBXL16, ZNF175, LPL,
BE905157, PSME2, SLC16A7, ZNF512, MAP3K21, BG112263, RICTOR, MT1F, DHRS7, TMEM50A, ARID3B, DGCR8, C3AR1, DIPK1B, LSM7, ROCK1, CNTNAP3, FLNB, ZNF296, HAUS5, SIKE1, PPM1B, ACYP2, ARHGAP45, RAB3D,
ERAP1, RCAN2, SLC15A4, SH2D3A, FUNDC2, ATP6V0A4, PLAAT4, FAHD2A, AW014345, C11orf58, SNX18, PABPC1L, EEIG1, FHL2, KIF18A, MYO10, MAN1A2, CNOT2, CABLES1, TBC1D1, AI870617, MAP7D1, PPP4C, CTSH, AXL,
MSL3, NAV1, SMG5, CASP9, GAS2L1, CADM1, TMEM43, CDC25B, ZNF542P, OGFR, CLCN4, HHIP, TCEAL4, ARHGAP19, LIG3, SHANK2, TBC1D3H, AA398740, TRAF3IP2-AS1, COXFA4L3, NOL6, PEG10, CCPG1, FAM50A, SLC39A13,
MXD4, TIMM8B, R26931, UBXN6, PLOD1, LOC440894, PRSS3P2, AK000106, UGDH, AP1M2, C4orf46, RBM26, SLU7, GADD45A, SMAD3, PITPNC1, ADI1, LOC254057, KCTD5, CSNK1A1, LDLRAD3, JAG1, MCM10, RRBP1, ATP6V1C1,
FAM76A, NECTIN3, SQOR, SNX12, CTNNBL1, FYTTD1, MYBL1, TMEM242, BCR, FIGN, IFITM10, CERS6, ELF1, YRDC, CENPB, ADGRF1, BTN3A3, DRAM2, ARLN, PTPN23, SLCO4A1, GSTM3, ZNF507, LSR, POM121C,
MAGT1, IFT57, GLUD2, LAMA3, NFKBIL1, INPP5A, TCP11L1, TMEM92, DICER1, EMC6, YBX1, ELAPOR1, NKIRAS1, LOXL1-AS1, PUS7, NUP210, SRGAP2B, STMN1, FAS, SEMA4C, MEX3C, SH3KBP1, PGLS, PITPNA-AS1, SAMSN1,
PCNX3, GSTZ1, ZMYND8, STX17, LOC100132815, IER5L, RBMS1, SCFD2, SF3A2, YY1, SARDH, LOC100505730, LOC541471, RBPJ, NFAT5, SEC24A, SORL1, UHRF1, TJP2, PLEKHH1, FAM204A, EEF1AKMT2, OXA1L, CES2, TUBA1A,
MAP3K3, BF969544, PCDHB14, BICD1, ARID1A, BF691045, LOC100509621, GTF2B, FAM20C, MAP4K5, FBP1, ARL4C, BF002339, TXLNG, EPB41L4A, TAX1BP3, CBR1, NUMA1, ZEB1, IFT122, MMP24, BF115793, CCDC127, ZNF184, HIKESHI,
AK024898, HOMER3, MROH1, NOPCHAP1, EDN2, BRPF3, BID, TLCD5, TMED4, EHBP1, RAB3IP, CCDC97, SORBS3, RUBCN, SELENOM, MED22, COMMD2, AF055018, TENT2, TPBG, PPA2, PCK2, PGRMC1, ERGIC2, COL12A1,
STING1, FBXO3, AK022793, CTSS, C9orf72, PFN2, RILP, SPTBN1, NHEJ1, CD59, RGL1, MSRB1, UBP1, TMEM255B, PHKA1, TCF7L2, VIPR1, ESAM, ACSL1, ANKS1A, IKBKE, KHDC4, PPP1R18, SPOPL, SPDL1,
PCCB, RBM47, NDUFB11, MUS81, DNAJC4, STRADB, RPS6KA5, LIMK1, DNAL1, ZNF703, SLC52A2, MAP3K13, SLC2A4RG, SOWAHC, BG149765, XRCC4, ADGRB2, HELLS, BOLA3, SIRT3, DNM1L, GOLM1, IMPDH2, DLEU1, MTMR10,
SMIM12, G2E3, CCBE1, SPRY4, PLEKHA1, ENAH, BF513410, 228478_AT, UBE2A, DUSP6, RHOG, DCAF8, TBL1X, HSP90AA1, KATNBL1, CACNA2D1, MOB3B, CCDC14, TMEM14B, GPR87, AAGAB, GALNT12, SLC16A1, BYSL, SIX1,
H04318, BMPR2, PEX1, OBI1, PRKRIP1, TMEM208, AK024373, ATG4D, MLLT10, MTHFS, DGKA, LOC100287525, ZNF788P, 242390_AT, ANOS1, WASHC3, BBS1, TMCC1, ZNF804A, LOC100507237, THOC6, DAAM1, ST13, ERLEC1, IFRD2,
EXO5, GTF3C1, BF512491, RTKN2, DGKQ, TUBGCP3, GTSE1, GMIP, ATP2B1-AS1, PAIP1, ACTR1B, FHIP2A, LRRC1, TMEM52, STAG3L2, STXBP3, N48990, SIGLEC6, AKNA, PSG5, GBF1, OCIAD1, SPINT1, PGM2L1, MTHFD1L,
SERPINE2, RAB29, SLC1A1, SF3B4, GLI2, SLC9D1, PEBP1, BCL2L1, KRIT1, SPECC1, ZNF114, PPT2, 239926_AT, ADAM12, MDH2, ZDHHC18, THYN1, RSL24D1, AIDA, STRN, STAM, CDC50B, CA12, PLAGL2, GATA3,
HDIP1, NADK, FMNL1, W85912, KHDRBS3, CMTM8, POLR3G, HNRNPD, LOC646509, ANKEF1, CBX5, CIAPIN1, FOLR1, MLF1, BF055351, AI475033, KLF4, SFR1, PLPP2, PHF19, IGFBP6, ALG13, SMARCA4, ZCCHC24, FOXP1,
STK32C, VPS13D, CIP2A, JUN, LYRM7, MLLT11, PPP1R8, DSE, SH3BGRL, KIAA1217, CTSC, GPR68, ARIH2, SLC25A37, NUAK2, RAD23B, NAA20, GSR, SH3PXD2A, STK4, RPL22L1, LMNB1, SP100, SERINC4, MED24,
SLCO1B3, ANXA6, ALG12, ARHGEF10L, ABCC10, TRIP6, DDX42, TXNIP, CDC42SE1, ATP6V1H, PARD3, NUCKS1, PLK1, TMEM106C, NMI, BF507344, ODAPH, NOP16, BDNF, BRD3, CD55, BICRAL, MGC27345, SLC27A1, IRX3,
FAM13A, MAPK8, SIN3A, TBC1D23, POLR2B, EBP, EPHB2, BST2, DCAF10, OTUD5, RIOK2, GHDC, AA045174, RIN2, CALR, ROCK2, FAM193B, AIFM2, IL1RAPL1, MPRIP, ADIPOR1, AK024680, SLC27A4, CDCP1, NOL3,
CPED1, BG389831, TMCO4, PMPCB, GOLGA2, AW024350, GBP1, KLHL21, TAF1B, PXDC1, GPRC5A, SCCPDH, TIGAR, METTL21A, GRK6, ARMCX6, PARVA, MB21D2, ARHGAP24, STX2, PIGN, SDHAF1, NSUN4, SEPTIN11, RBPMS,
GPAT2, ALG3, B4GALT4, CDH11, AI631210, PTBP1, RGL3, RPGR, VWDE, SURF4, SFT2D1, BTD, RSPRY1, BAZ2A, DCXR, CDK17, TSC22D1, SCMH1, SIGIRR, KMT2E, CLEC2B, PLAAT3, 237383_AT, AURKB, DSEL,
RANBP3, PSG9, BAK1, UXS1, PRSS12, TERF2, 235837_AT, PAOX, IL7R, KCTD12, MAP3K5, NEDD8, TBC1D8, MGAT4A, GLTP, SUFU, CDCA7, CDC26, LOC284023, ENPP1, TRAF3IP2, PLEC, POGK, ANGEL2, TMEM156,
GALNT3, GOLIM4, PCYOX1, PRKX, TMEM250, B4GALT1, GMFB, S100A6, NUDCD1, CTBP2, VMA12, MT1X, MPZL3, ATAD1, FIZ1, GCNT1, ZBED5, UBE3A, ZNF302, RHPN2, CAD, NDUFB10, KIF21A, PPP1R16A, SMCR8,
LAMP2, GALNT5, HSBP1L1, CXCL8, DEDD2, LTBP1, ADGRL2, CPE, CRBN
